Gene list: BRD-K19009697
Species: Homo sapiens
Database: Harmonizome dataset LINCS L1000 CMAP Chemical Perturbation Consensus Signatures
Set type: small molecule perturbation
Association: gene-small molecule associations by differential expression of gene following small molecule perturbation
Measurement: gene expression by L1000 assay

Increased expression (217):
ATF5, RPS27A, FMO1, KLRK1, SEMA3A, TPM1, AKR7A2, MSRA, NPAT, SLC22A6, BCL2A1, CLEC4A, BARD1, SLC11A2, SLC12A1, CXCR2, HSD17B11, MEOX1, KLRB1, DYNLRB1, ELF5, GNG11, TNN, CXCL3, CHIA,
CD320, EGOT, BEST1, EBLN2, ABCC2, KLRD1, CXCL1, ZWINT, FCGR3B, CENPU, STAMBP, TPD52L2, TYRP1, ITK, STEEP1, KERA, AQP2, DUT, ISLR, FOXO3, EML3, PTGS2, DNM3, NPY5R, PBLD,
LGALS8, TEX10, TSNAX, CLDN16, RPS15A, PPBP, OMD, MRPL40, TRAPPC3, ZNF839, VRK1, MANSC1, REN, TRPV5, ATOX1, GRM5, SLC24A1, AFP, RPP30, ATP5F1E, GZMA, PPIC, SLC38A6, NRIP2, FAM111A,
ALOX12, BMP2K, FKBP6, CNDP2, MYO16, PYROXD1, ARPC2, CNOT7, ATP5MG, ATP5MJ, UPK3A, MAEA, USP29, CD8B, NIT2, H4C1, NDE1, AGO4, PLGRKT, MAP3K8, VDAC3, OGN, RBMX2, GNG10, PHC2,
DDIT3, FECH, SLC68A1, MCUB, RPL37, CSF2RB, CEBPD, MCTP1, UQCR11, TRAPPC4, KRT31, IRF2, NPL, RPS21, G3BP1, GPR6, THYN1, BARX1, ASAH1, SLCO4C1, EBNA1BP2, STK32B, CASP1, SLC66A2, NAT8B,
CLEC7A, SEC11A, MAD2L1BP, APOM, TP53TG1, LAMC2, XPNPEP2, ANKRD28, SNCA, SLC35E3, CXCL8, APTX, HIGD1A, HAT1, C1orf115, GABRR2, COXFA4, SPX, TPSAB1, IL18RAP, CCNB2, IFT25, KYAT3, SNAPC5, SLC13A1,
ABI3BP, NPHS2, TIAM2, CDK17, VNN2, KYNU, PPM1H, TFPI, PMEL, SORD, SLC5A2, TXNRD3, TMBIM4, LSM3, AVPI1, PF4, MYL1, ZNF835, SLC25A37, PSD, TSKS, MCM6, TMEM62, TOMM34, PTPRD,
PSMA4, EVC, BMP5, NUP93, SNX4, PRPF18, NDUFA1, RTF2, CNTN1, USP32, EXOSC9, CD247, LMO2, CASP4, H2BC13, CORIN, SFN, MNS1, ORC4, OSBPL8, PENK, CYP7B1, HGSNAT, MTIF2, GAREM1,
CPQ, COL14A1, SFRP1, NDN, PAH, CXCL6, DGCR5, SECTM1, THOC7, CCDC25, ITGBL1, LYZL6, LILRA2, LSM8, P2RY13, FCER1A, AMPH

Decreased expression (224):
MLEC, RND2, CWC25, PIP4K2B, KDM1A, UNC119B, ASTN2, DOP1B, UBXN7, AICDA, CDK9, ATP2B4, TAS2R7, CACNB1, MRPL12, RNF31, ZNF669, RIMS3, ATRN, H2BC5, ECH1, PSMB3, MAS1, PTPRF, FOXL2,
STX10, NHLH2, WNT2B, LRP5, LTA, STEAP3, LLGL1, GUCY2C, STAT2, TESK1, TNFAIP1, NRXN3, AKAP6, SNAI1, RPS6, KCNJ14, SSBP3, GPA33, MAB21L2, KLK15, NEBL, ITGA5, GPR35, AVPR1A, BFSP1,
GCGR, CRMP1, TMEM74B, FKRP, NXPE4, PRPF8, EIF5A, MTA2, RPL13, ZIM2, MED12, CD44, TTC3, TUBB2A, YWHAQ, PBX3, TRPM6, CTSZ, ATP8B2, ACADL, SYBU, ACTA2, SH2D3A, CLIP3, ST6GALNAC4,
THRAP3, PGAP1, SIRT4, HAND1, BCLAF1, AKAP9, GATA4, IGFBP3, ALDH18A1, ACLY, ASAP3, ARHGAP44, EIF4G2, LPO, ATP1A1, MYBL2, MPO, RABEP1, KMT5A, ACD, LIMD1, KRT76, IPO7, CD81, POGK,
HSD17B3, HPS5, DCAF10, DNASE1, FAU, SPACA9, BCL9, CNGA3, KCTD15, DNAH2, EIF6, LIG1, HOXB9, KRT20, ATP2C2, PRR14, IVNS1ABP, ZDHHC8BP, PLA2G5, DDX49, CNTRL, FOXK2, HSD17B6, NTF3, RHOBTB3,
IQGAP1, NIPAL3, NTSR1, DEPP1, BEND5, PSG3, CANX, ARID3B, ISYNA1, TACR3, CSNK2A2, ABCA11P, CAMK2G, MACF1, KLHL1, PDE11A, TCP11L1, PRCC, APAF1, ANGPT2, POLR3F, FGFR2, EIF2S3, GSR, MYH7B,
GNG4, CDX1, EFNA4, EHBP1, SERPINE1, SIPA1L3, SLC35E1, KATNIP, DENND2B, TBX1, ILK, ANXA6, COL4A1, EPHB6, CADM4, PRPF39, PLA2G4C, VPS13D, CBL, DAG1, CDKL3, RIMBP2, IL22RA1, HLCS, CRYBG2,
BAALC, CDK5R1, PCYOX1, COPA, ATF6B, EIF4G1, TP53BP2, PRSS12, AOPEP, PSG2, HUWE1, WDR1, FCN3, SOD1, SERBP1, KCNN3, CYP11B1, SUGP1, HSPB1, DPF3, ISG20L2, CHGA, SENP3, SV2A, PRKAG2,
CCDC22, ITGB6, ZNF204P, SCMH1, CLIP2, MIEF1, CDT1, TNFSF15, PTPRJ, MYO15B, MCC, IFT22, LGALS4, SNTB1, ADAM15, KLHDC8A, ORC2, PLA2G3, CHGB, ORAI2, GMIP, RGS5, APH1A, HECTD3
